Organism: Homo sapiens
Source: Enrichr library Gene Perturbations from GEO
Set type: genes differentially expressed after knockdown, knockout, mutation or overexpression of the named gene
Resource: http://www.ncbi.nlm.nih.gov/geo/

Up-regulated or higher (279):
AKR1C1 CXCR4 FZD7 MAF ZFHX4 LHPP HLA-DMA SPP1 RDX RNASE6 ITIH5 QPRT APOD EVI2A KTN1 PYGM ID3 PLAC8 CAVIN1 FRZB ALOX5AP CX3CR1 PLXNB3 IGFBP2 ITGB2
POU3F2 EVI2B HCLS1 CSF1R AEBP1 SEPTIN10 TNS3 GATM RENBP DCN PLEKHB1 PTPRC CDH19 OLFML2A DERA FXYD5 KLF2 COL4A5 DOCK1 OMD ST18 ZIC1 TOB2 NDE1 ID2B
MS4A4A VEZF1 FMO2 DPYD TPPP3 THBS2 CA2 FYCO1 CD74 DDX3Y SGK1 TRIOBP FGL2 P2RY14 COL1A2 ASCL1 ZEB2 CCND1 CLDND1 ENPP2 SLC2A10 IFI16 IL1R2 STEAP3 LRRC17
HDAC1 CDK18 FAM111A ZCCHC24 RGS5 HIGD1B DOCK2 RCBTB1 FCER1G HLA-F-AS1 PLPP2 CLCA4 SRPX HLA-DQA1 RNASE4 MATN2 ARHGDIB CD37 TSPAN6 PLBD1 C3AR1 NEK7 GSTM5 LPAR1 EFEMP1
SAMSN1 PARP4 COLEC12 CLMN CLEC3B MNDA ITGB3BP COL9A2 KLF4 SLCO1A2 CTSH MOG C4A IVNS1ABP ACSL1 PPT2 RIN2 KLK6 NET1 GEM TGFB1I1 ID4 TRIL H2BC12 LGALS3BP
LYVE1 UGT8 DDR1 ISLR CCN2 CAPN3 CA14 TYROBP CSRP1 MYL9 SLC14A1 S100A4 EFS MID1IP1 MS4A6A SELENOP ACSF2 IFI44L CRABP1 SELENBP1 GPNMB RASA4 MRC1 HLA-DPB1 DSP
RARRES2 PRELP BIN2 MAN2A1 RPS4Y1 ENOSF1 LAMP2 TBC1D12 ITM2A AKR1C2 SMA4 SLC31A2 LIPA HLA-DPA1 VAMP8 ITPKB TJP2 GALNT6 PHGDH A2M EPS8 ANXA3 BAMBI ADGRA3 HLA-DRA
ERMAP PVALB BAZ1A FHL5 ECM2 GPR183 HCK SLC38A2 MAP4K4 SLC6A12 SLC13A4 CD53 TREM2 SMC3 FCGR3B TJP1 HSPA2 VCAN ERBIN HERC2P3 TEAD1 FCGR3A MYO10 HLA-DMB F13A1
PLTP AQP4 PTPN13 LOC100510692 DUSP1 GLTP CCR1 CRTAP LY86 OLFML3 ZNF652 HSD11B1 ZBTB20 SYNC HLA-DRB5 AQP1 BLNK ANGPT1 CENPB MYBPC1 SELL HPGDS ITPRID2 NBPF20 AKR1C3
KDR C7 ACTMAP PTGDS RASL12 PDE8A PMP2 CLEC7A PIEZO2 VILL PLP1 C3 ABCA8 OGN BCAN NCF2 EFHD1 LST1 FCGR2B HIPK2 H2BC12L P2RY13 APLNR NKX2-2 IGF2
SLC47A1 KCNJ10 FA2H ISYNA1 CUEDC1 SFRP1 FOXD1 RASGRP3 DNAJB6 MCM7 ATP1A2 SSPN CTSC DAAM2 HEG1 TF CD99 QDPR SPARC LYZ CYB5R2 ID1 IGSF1 KDM5D GPR37
MYOT GUSBP15 TAX1BP3 CD9

Down-regulated or lower (321):
ACTL6B, ACTR3B, ADAM23, ADCYAP1, ADGRL2, ADI1, ADM, AK5, AMPH, ANKRD34C, ANO3, AP3B2, ARC, ARMCX5, ARPP21, ART3, ATP1A3, ATP2B1, ATRNL1, BASP1, BCL11A, BCL11B, BDNF, BEGAIN, BEX1,
BSN, BTBD8, C2CD5, C5orf22, CABP1, CACNG3, CALB1, CALB2, CALY, CAMK1D, CAMK1G, CAMK2A, CAMKV, CAMTA1, CAP2, CARTPT, CCDC177, CCDC181, CCKBR, CD200, CD93, CDH12, CDH18, CDH22, CHGA,
CHGB, CHN1, CHRM3, CIT, CKMT1A, CLSTN3, CNKSR2, CNR1, COPG2IT1, CP, CRYBB2, CRYM, CSRNP3, CUX2, CYB5B, DCLK1, DEPP1, DIRAS2, DNAJB1, DNM1, DOC2A, DPP6, DPY19L2P2, EEF1A2, EFHD2,
EGR1, EGR3, EGR4, ELAPOR1, ELAVL4, ELOVL4, ELOVL6, ENC1, ENO2, EPHB6, ERC2, FBXL2, FBXW7, FGF13, FKBP1B, FOSB, FRMPD4, FXYD7, GABBR2, GABRA1, GABRB3, GADD45A, GAP43, GFOD1, GFRA2,
GLRB, GLS2, GPR22, GPR6, GPRASP1, GRIN1, GRM5, GRM7, HBA1, HBB, HILPDA, HMGCR, HOMER1, HOOK1, HOPX, HPCA, HPCAL1, HPRT1, HS3ST2, HTR1E, HTR2A, ICAM5, IER5, IGSF3, IL33R,
INA, INPP5F, IPCEF1, IQSEC3, ITPKA, KALRN, KCNB1, KCNJ12, KCNJ4, KCNJ6, KCNS1, KIAA0513, KIT, KLF10, LAMP5, LDB2, LOC653513, LRIF1, LRRC2, LRRTM4, LY6H, MAGEL2, MAST3, MEF2C, MEST,
MLLT11, MRTFB, MTCL1, NAP1L2, NAP1L3, NCALD, NCDN, NDRG4, NEDD4L, NEFL, NEFM, NELL1, NELL2, NETO2, NEUROD1, NLGN4X, NMNAT2, NOL4, NOS1AP, NPTX2, NPTXR, NPY1R, NRGN, NRN1, NRXN1,
NSF, NSG2, NT5DC3, NUDT11, OPCML, OPN3, OXTR, PAK3, PAK6, PCDH8, PCP4, PCSK1, PCSK2, PDP1, PEX6, PGAP1, PHF24, PHYHIP, PLK2, PLPPR4, PNMA2, PPFIA4, PPP1R15A, PPP3CA, PPP3R1,
PRKAR1B, PRKAR2B, PRKCB, PRPS2, PSD3, PSPH, PTGS2, PTH2R, PTK2B, PTPN20, PTPRN, PTPRR, PTPRT, QPCT, R3HDM1, RAB15, RALYL, RAPGEFL1, RASGRP1, RASL10A, RASL11B, RBFOX1, REEP1, RFPL1S, RFPL2,
RFTN1, RGPD8, RGS17, RGS20, RGS4, RGS7, RIMBP2, RND1, RPH3A, RPS26, RTEL1, RTN1, RUNDC3A, RUNDC3B, RYR2, SATB2, SCAMP5, SCG2, SCG5, SCN1A, SCN2A, SCN3A, SCN3B, SERPINI1, SEZ6L2,
SH3GL2, SHISAL1, SIDT1, SLC12A5, SLC17A6, SLC17A7, SLC25A22, SLC2A3, SLC30A3, SLC39A14, SLC8A2, SLC9A6, SLCO4A1, SLITRK5, SNAP25, SNAP91, SNCB, SNRPN, SNTG1, SNX10, SPATS2, SPRYD7, ST6GALNAC5, STC1, STMN2,
STXBP1, STYK1, SULT4A1, SV2A, SV2B, SV2C, SYN1, SYN2, SYN3, SYNGR3, SYP, SYT1, SYT5, TAC1, TAGLN3, TESPA1, TFRC, THAP9-AS1, THY1, TMEM158, TMEM268, TMEM35A, TRHDE, TRIM36, TRIM37,
TSPYL1, TSPYL2, TSPYL4, TUBB2A, TUBB2B, TUBB3, TUFT1, UCHL1, VSNL1, WASF1, WIF1, XIST, XK, ZFR2, ZMAT4, ZNF184, ZNF204P, ZNF304, ZNF365, ZNF529, ZSCAN31

Set: GRN deficiency (mutation) human GSE13162 sample 1718
Study: GSE13162
